Set: BD-44-FH87_0.01uM
Species: Homo sapiens
Database: Harmonizome dataset NIBR DRUG-seq U2OS MoA Box Gene Expression Profiles
Description: Dose=0.01uM, Dicyclomine, Muscarinic M1 Antagonists targeting CHRM1 (Novartis, 3042)
Link: https://pubchem.ncbi.nlm.nih.gov/compound/3042
Set type: drug perturbation
Association: gene-drug perturbation associations by differential expression of gene following drug perturbation
Measurement: gene expression by RNA-seq

Increased expression (2):
- RNF223 (ring finger protein 223)
- ARF6 (ARF GTPase 6)

Decreased expression (1):
RPL32
